# Specimens Exposed Ahr Agents GSE48843 6

Organism: Homo sapiens
Source: Enrichr library RNAseq Automatic GEO Signatures Human
Set type: genes differentially expressed between conditions of a GEO RNA-seq study

Up-regulated or higher (250):
RNF223, SMOX, MOB3A, IER3, MYO16, GPR132, PFKFB3, PLAUR, CLIC6, BRPF3, D2HGDH, HAS1, GPR68, PPP1R15A, SGTB, SYTL3, PHOSPHO1, AHRR, PDGFB, ZNF267, ARL5B, TNS1, NSMF, KDM6B, CRTC2,
L1CAM, TRIP10, CAV1, ZBTB21, IGFBP4, RP11-216L13.16, RP11-465B22.3, PDE4B, CYB561A3, HCG4, RAB5A, ETV3, TOM1, RASSF5, CSF1, RFTN1, INSIG1, SACK1F, AJUBA, CFLAR, CXCL9, ALPK2, IL19, MGAT5B, RARG,
BAIAP2L1, NRCAM, BTG2, TSPYL2, CFAP43, CD226, BSDC1, PHLDA1, FGF6, TMEM131, CYGB, ARFGAP3, TP53INP2, ZNF704, CCL3L3, CYP1B1, FURIN, MTMR14, ARL4C, HES1, TG, SSH1, LACC1, DLL1, HIVEP1,
SERPINB9, MIDN, RGS1, TMEM131L, SERPINB7, LPXN, ASIC1, ETV3L, LY6K, ECE1, FBRS, GPRC5C, KIAA1671, NPTX1, PLEKHM2, CXCL5, CRIM1, MALT1, CTSL, PRCD, YWHAZ, GAD1, CASP5, IFNGR2, FCAR,
RRM2B, AP1S2, SLC43A2, RHBDD2, WNT9A, CHN1, ABI3, GPR35, SLC16A6, GATA3, AGRN, NCF1, IKBKG, IRGQ, LACTB, MAD1L1, NFAT5, THBS1, TRAPPC6B, RHOF, MTRNR2L11, PLAT, ZSWIM4, TANK, S100A9,
DCTN4, RHBDF2, GNG11, DDIT4, IGHEP2, AANAT, CPEB4, LCN6, ACP5, TACC1, TNS4, CDC42SE1, TEPSIN, STK17B, ABCA1, AC005102.1, NCF1B, PRPF40B, B4GALNT1, NCOA3, SERPINB2, IRAK2, HCAR3, NINJ1, GRIN2D,
VGF, CSRNP1, RPL23AP24, ARHGEF7, TIAM1, ZFYVE28, INPP4A, CCL3, EREG, DNASE1L3, ARL8A, SAMD8, MMP9, GMIP, ZFYVE16, SMPDL3A, KIR3DX1, ZMIZ1, MAMLD1, AL109923.1, PLEKHO1, RAB8B, GPR171, ARSG, RGL1,
CCNJL, LTA, C1QTNF1, TIPARP, TMEM106A, TTYH3, MMP10, SLC37A2, NCF1C, NEUROG3, PDE4A, XCL1, FUCA1, SRC, GNGT2, RGS16, SECISBP2L, REL, RIT1, ALK, CYP19A1, SERPINE1, AP5Z1, RP11-65B7.2, IL24,
ADAMTS7, GNG4, MAP3K8, NFKBID, SMIM35, TMEM123, IL18RAP, RUBCN, MET, CLEC17A, SLAMF7, TAMALIN, RASGEF1B, CHST15, ADRA1B, CYP1A1, WNT5A, RPTOR, CCR7, MAFF, ZNF217, VDR, ITIH1, TNC, UBALD2,
SEMA6B, SNN, FCAMR, OR5B21, CCNL1, SQSTM1, TNFSF14, MYO1G, BIRC3, SMAD3, CDKN1A, RBM22, PLCXD2, ERO1B, PDGFA, NOTCH1, C10orf105, CD48, IL33, PPARD, RASAL1, SETP9, GIMAP8, H2BC21, F3

Down-regulated or lower (250):
ABHD14A, ABHD14A-ACY1, AC003006.7, AC006486.9, AC009120.3, AC016739.2, AC023283.1, AC069368.3, AC090094.1, AC108463.2, ADAM15, ADAT2, ADCK1, AIF1, AKAP1, ALDH5A1, ALKBH2, AMPD2, ANKRD16, ANKRD35, ANXA1, APLN, APPL1, ARHGEF6, ARL2-SNX15,
ARMC6, ASB13, ASPH, ATIC, ATP8A1, ATRAID, AVPI1, BCL2, BLOC1S5-TXNDC5, BNIP3P28, BRI3BP, BST1, C5, CAMKK1, CAPN11, CARNMT1, CBX3, CBY3, CCDC112, CCDC34, CCT7, CD84, CDCA7L, CDH26, CDK6,
CHAMP1, CHST12, CITED2, CNST, COL2A1, CPB2, CPLANE2, CRISPLD1, CTAGE7P, CTB-63M22.1, CTD-3074O7.11, CTSC, DEPTOR, DGKZ, DHCR24, ECH1, EHMT2, EIF1AXP1, EIF4EBP1, EPDR1, EPHA1, ERI1, ERLIN1, ERLN, ESYT2,
FAM217B, FAM221B, FAR2, FGFBP3, G6PC3, GALK1, GAMT, GAS2, GDE1, GFI1, GMPS, GNPTAB, GPD1L, GRM7, GSTM4, GTF3A, HACD1, HACD3, HEATR3, HESX1, HGH1, HMBS, HNRNPUL2-BSCL2, HTATSF1, ICMT,
IDH1, ILDR2, INKA1, INTS10, INTS13, ITGA6, KAT14, KBTBD6, KBTBD7, LIPA, LIPT2, LPCAT4, LRFN4, LRRC45, LTC4S, LYL1, MACIR, MAPKAPK3, MARVELD1, MBLAC2, MBOAT1, METTL26, MLKL, MMACHC, MMP21,
MPP1, MRE11, MRPS25, MRPS26, MSH6, MTR, MYO18A, NAE1, NAPEPLD, NAXE, NDC1, NDUFC2-KCTD14, NEMP2, NLN, NME4, NMRAL1, NPM1P37, NR1I2, NTHL1, NUCB2, OCM, ODC1, OR2T32P, OSBPL1A, P2RY1,
PANK1, PGM1, PHF7, PLAGL1, PLCB2, PLTP, PMS1, POGLUT3, PPAT, PPIAP29, PPP1CC, PRELID2, PRMT7, PRPF19, PRR5-ARHGAP8, PRSS36, PSMC1P5, PTPMT1, PTPN18, PUS7, QDPR, RAP1GDS1, RAVER2, RBFA, RIBC1,
RIMBP3C, RNASEH2B, RP11-111M22.2, RP11-12M9.4, RP11-162P23.2, RP11-178L8.4, RP11-250H24.2, RP11-259G18.1, RP11-761N21.2, RP11-795F19.5, RP11-85G20.1, RP11-983G14.3, RPL15P2, RPL35P1, RTN4R, SCARB1, SDHAF3, SELPLG, SEMA4D, SEPTIN6, SFXN4, SGK3, SGMS2, SIGLEC12, SIGMAR1,
SLC19A1, SLC22A16, SLC25A12, SLC29A1, SLC37A4, SLC43A1, SMARCA2, SMC1A, SMIM11, SMYD2, SOHLH2, SOX12, SSX2IP, STAMBPL1, STIMATE, SYPL1, TBC1D2B, TBC1D5, TCN2, TECR, TEX264, TFAP4, THAP11, THEM6, TMCO4,
TMEM109, TMEM14C, TMEM164, TMEM229B, TMEM9, TMT1B, TMX1, TPI1P1, TRAM2, TRBV7-4, TRIM65, TSEN2, TSSK2, TTLL12, TUBA5P, UCP2, UQCC2, URAHP, VKORC1, WASH4P, XBP1, XKR3, ZBTB47, ZC3HAV1L, ZNF74

Study: GSE48843
